VEGFA
Homo sapiens, Harmonizome dataset LINCS L1000 CMAP CRISPR Knockout Consensus Signatures

vascular endothelial growth factor A. This gene is a member of the PDGF/VEGF growth factor family and encodes a protein that is often found as a disulfide linked homodimer. This protein is a glycosylated mitogen that specifically acts on endothelial cells and has various effects, including mediating increased vascular permeability, inducing angiogenesis, vasculogenesis and endothelial cell growth, promoting cell migration, and inhibiting apoptosis. Elevated levels of this protein is linked to POEMS syndrome, also known as Crow-Fukase syndrome. Mutations in this gene have been associated with proliferative and nonproliferative diabetic retinopathy. Alternatively spliced transcript variants, encoding either freely secreted or cell-associated isoforms, have been characterized. There is also evidence for the use of non-AUG (CUG) translation initiation sites upstream of, and in-frame with the first AUG, leading to additional isoforms. [provided by RefSeq, Jul 2008] (NCBI Entrez Gene Database, 7422)

Link: https://ncbi.nlm.nih.gov/gene/7422
Set type: gene perturbation
Association: gene-gene associations by differential expression of gene A following perturbation of gene B
Measurement: gene expression by L1000 assay

Increased expression (250):
LTF, PRAME, SERPINA3, VTCN1, MMP9, DRC9, BBOX1, VCAM1, RCAN1, SCGB2A2, XIC, LEF1, ABCC4, ADD3, CSGALNACT1, CA12, RHOB, ALDH5A1, CSRP2, STEAP1, FCGBP, OLFM4, TSPYL5, SCGB1D2, KRT15,
NID2, TFAP2C, TM4SF1, PLAAT4, SMARCA1, MSX1, ANXA3, ISG20, CHI3L2, GREB1, CXCL1, COL18A1, BAZ1A, PROM1, IL2RG, KCNJ16, RASGRP1, IFIT1, STC1, GALC, MMD, MICB, IFI27, CHI3L1, PITX3,
CXCL8, YPEL5, TUBB2A, CXCL5, ARMCX2, ARG1, MGAM, ZHX2, MAOB, FBXO21, PRPF4, LRIF1, SHTN1, SNHG32, MS4A3, CENPE, RUBCNL, SLC25A13, PPBP, MICA, WT1, RELB, S100A10, SHCBP1, WFDC2,
PNMA8A, HLTF, AMDHD2, IGFBP5, LCN2, TACSTD2, ATP10D, CDH1, APOBEC3B, CSTA, VAMP7, CFI, PDE4B, PBK, KRT5, CX3CL1, CHN1, SINHCAF, GMPR, TCL1A, STC2, TFPI2, TTC3, XK, CALML5,
ACP3, CFB, SVIL, BIRC3, SYNE3, NHS, PI3, CHPT1, LORICRIN, SELL, EFHD1, CEACAM8, ZNF354A, MT1X, FMR1, COCH, DAXX, SPARCL1, ALDH1A2, SELENBP1, FYB1, SIRT3, DEFA4, DEFB1, TRPS1,
OSBPL11, CANX, MMP8, MFAP3L, SERINC5, SLC4A1, KRT81, TKTL1, FZD7, LY75, SLC4A4, GPD1L, MTUS1, TARBP1, MX1, CPVL, S100A7, GNA13, SRGN, MACIR, COL6A1, ME2, ADI1, CDH3, H2AC6,
FAM171A1, SLC22A4, SEL1L, PPP1R13B, ADPRM, CNN3, SYCP2, NETO2, PPP1R2, NDN, EDN3, CRABP2, CHSY1, NIBAN1, HMGCS1, TBX3, EPHX2, TLE4, ALAS2, PRKCA, COL15A1, PGGHG, CRISP3, DNM1L, HOXD1,
ZFP36L2, RRM2, GJA1, ACSM3, TBC1D9, POU4F1, KRT1, PRRG1, KLK3, ADGRG6, DSG1, GOLGA8A, PRR7, CDC42, RESF1, ASPM, PDZK1IP1, PLGRKT, SOX9, ENAH, DYNC1I1, MLF1, SLC16A1, RGS10, DDX42,
CHKB, HERC5, SH3YL1, IGFBP4, MYO1C, SORD, ZBTB10, RXYLT1, EML4, PELI2, ATG14, GOLM1, HK2, MNDA, TRIB2, ZNF239, CMPK1, TTC39A, OAT, MSMO1, FGF13, KIF5C, MTM1, ZNF107, IGFBP2,
GRAMD2B, TMEM255A, CLCA1, ZNF43, ALDH2, IL13RA1, DCP2, CLINT1, H1-2, BANK1, IFI16, SLC22A5, PRKCI, BPI, TMEM231, NFIB, AFP, LYRM1, ELANE, KDM7A, IL6ST, ENTREP1, LYN, DLK1, POSTN

Decreased expression (250):
HOPX, RPS4Y1, AKR1C2, ADH1B, TNNC1, GUSBP3, SNAP25, SLIT2, ZNF589, PCNA, AKR1C1, GPX3, ENC1, CCNB1, PPP1R14B, PRDX4, RARRES2, PIEZO2, MOXD1, TUBA4A, TAGLN, P4HTM, CHP1, PTGIS, CHGB,
LCP1, LMNA, AHR, TNNT1, FXYD6, ATP8B1, CES1, PPP1CA, CEACAM5, MGLL, LPCAT1, PLEKHM1, CD14, NRCAM, COMT, CKM, ID1, ACSL1, DYNLL1, RHOBTB3, PHLDA3, TOX3, PPL, ALDH3A2, INSM1,
KLHDC3, ZNF160, AGR2, PLD3, TMEM176B, PLXNB2, STUB1, EIF1AY, KCNN4, IER5, PBX3, FEZ1, CDC42EP3, NDUFS8, TNS3, NDUFS6, ASPN, PGC, MTHFD1, C1QA, ABHD4, PHACTR2, AMH, ACTC1, CTDSPL,
DDX39A, KDM5D, ACOT9, NFKBIE, C7, CSK, SFTPA2, EXT1, CTSD, PUF60, TCIM, ECM1, ADAMTSL3, CD52, KCNK3, MYL1, DACH1, SFN, TTN, PLN, ABCC3, LRPAP1, ILK, VSIG4, PNPLA6,
MYL2, ACTA1, HAUS2, PRR11, VASP, PHLDA1, BST2, SFTPC, MCM5, AOX1, KIAA0930, CLIC5, NPIPB3, FBXW12, MYOT, CAVIN1, FCN3, AKR1C3, CFH, VPS37B, MCM7, KRT7, CDO1, KLHL41, PXMP2,
TGFB1, NUAK1, ATP5F1D, GPX4, FANCL, MMP2, FIS1, GPX2, NEAT1, TSPO, BPIFA1, SLC29A1, ABHD2, ZNF611, HOXB2, MLPH, XRCC6, NPR3, ELN, MS4A4A, S100A2, CERT1, RAB1B, STK25, COQ8A,
CYC1, HPGD, TNFSF13, MARCO, ABLIM3, ABCC10, RHOD, CCND2, CD163, PTPRN2, NFATC3, DKK3, UBE2M, DDR2, GNAI2, LY6E, DCPS, AOPEP, SH2B2, NELFB, MEF2C, NNMT, CALB1, TNNC2, FHL1,
RCAN2, MN1, CXCL13, FKBP2, RNASE1, C1QB, H2AX, ADAP1, GPAA1, ACADVL, ITPR3, FASTK, MYH11, CBX6, SDHAP1, SERF2, ARAP1, NR2F1, C4BPA, UQCRC1, HMGCS2, ACKR3, SCGN, KCTD5, KLF5,
DES, PSMD2, SMAD7, MRPL11, TMEM47, LMO3, CPB2, EPS8L2, DIP2A, CHRDL1, MYL11, MRPL12, SSH3, TECR, AP2M1, AP1S2, CENPB, DPYSL2, VOPP1, NARF, CSRP3, HCFC1R1, MCM2, DSE, PSCA,
ITGBL1, ELOB, SKIC2, EPHB4, KLC1, TPM3, TIMP3, DAP, MCOLN1, PRELP, ABHD17A, APH1A, SPINK1, LTBP2, FBP1, ANGPT1, CLEC3B, ZEB2, BLTP2, PLCB3, PSMC3, LSP1, TIMM22, UNG, ZBTB38
